Swi Snf Alters Nrf2 GSE162611 1
Homo sapiens, Enrichr library RNAseq Automatic GEO Signatures Human

Study: GSE162611
Set type: genes differentially expressed between conditions of a GEO RNA-seq study

Up-regulated or higher (250):
TMEM63C, MIB2, GADD45G, ATG9B, BKGD, SLC44A5, ALDH2, GPR157, KDM4B, REC8, ASS1, SAMD4A, NDRG4, AGR2, EML4, FLCN, MTMR3, LBH, RIMS3, ANKRD36C, BMF, OBSCN, B3GNT5, PNMA2, COL4A4,
MMP11, LRRC3, SNTB1, MXD4, S100A14, MAGED2, PDGFB, ANO9, TSPAN32, CTD-2515H24.1, BSDC1, PRKCZ, LGALS7B, SLITRK6, ADGRG1, CH17-472G23.4, TMEM45B, MFGE8, ENTREP1, TP53INP1, CDH6, SLC29A4, CPNE7, RASD1, DDAH1,
CCNL2, CACNA1H, CD99, MEAK7, OLFML2A, WFS1, RASEF, RNF19A, MAF, MAOA, PLTP, RAB11FIP1, FZD3, MUC4, ASPNAT, CAPS, DNAJC12, SREBF1, DIPK1B, TSHZ2, FIBCD1, TLE2, PTAFR, SARM1, GREB1,
CDYL2, MROH1, FCSK, COL4A3, USP53, SGPP2, CH507-42P11.8, LRRC75A, MAP2, SLC8A2, ITGB6, AC145212.2, TERF2IP, WSB1, SYNE1, VSTM2L, IGF2, TSPAN12, SPTBN5, SORL1, ZCCHC14, RPS6KA2, HERPUD1, FBLIM1, PITPNM3,
DBNDD1, SLC12A4, PRXL2A, PLEKHG1, FLOT2, VAV3, GGT7, GSE1, RAB6B, CCNDBP1, VWA1, C15orf62, KCNIP3, FBXO31, ARHGEF19, PSD3, SYNGR1, MYO3B, DBNDD2, RTL6, ELMO3, CAPN12, SEPTIN3, FBN1, EEIG1,
SCEL, JUNB, MAP1LC3B, ATAD3C, ALS2CL, MFSD6, SMARCA1, KDR, ARFGEF3, NPNT, NBPF8, BOK, NISCH, DIP2C, RASA4, WASF2, YPEL1, NRBP2, ABCA3, STOM, GPR132, CYFIP2, CASKIN1, PDE9A, RALGDS,
SMIM10L2A, KCTD15, FILIP1L, PKIG, PWWP3B, BRSK1, MUC16, UNC5CL, B4GALNT4, PARM1, TMEM125, MYO1D, PLEKHG5, EPPK1, MAP3K6, CDKN1A, UBXN10, AHNAK2, AMN, TPPP, SLC22A31, HS6ST1, DMPK, EPOR, NECTIN4,
RALGAPA2, RNF19B, PTPRU, SCD5, NEBL, IGSF3, LPP, GNAO1, RASGEF1C, ABCC3, BBC3, B3GNT6, DNM1, KCNH2, SNED1, OLFM2, PRTG, PIK3R1, CILP2, PANX2, RHBDL1, PRKAA2, TMPRSS2, NYNRIN, TBKBP1,
MTRNR2L1, SPTBN2, SRCIN1, RRM2B, AGO4, DHRS7, DNAH5, SCN4A, NBEAL2, CCNB1IP1, LOC102724560, NPM2, TACSTD2, SYTL1, RAB17, ADRA2C, HMGCL, YPEL2, PLCB1, HSD17B14, MUC5B, RAB11FIP3, HRK, SIK1, TSPAN1,
KRT16P1, KCNQ3, RP11-514P8.6, CERS1, CD55, RP5-1187M17.10, UPK3BL1, NAALADL2, DOK4, CACNB3, PBX1, HMGN2P17, BMP1, DOK5, POLR2J3, ZFYVE28, NLRP1, NPDC1, PABPC1L, CLSTN1, ASAP3, DNAJB2, LRP1, ARMCX2, SLC16A9

Down-regulated or lower (250):
ADD3, ADRB2, ALG10B, ALYREF, ANAPC15, ANP32E, AP2S1, AP3S1, ARHGDIB, ARL6IP1, ATAD2, BANF1, BLM, BLOC1S1, BMP4, BOLA2, BOLA2B, BRCA1, BRDT, BRIP1, C19orf53, C21orf58, C4orf46, CALB2, CARD11,
CBX1, CBX3, CBX5, CCDC80, CCND3, CCNF, CDCA3, CDH11, CDH2, CDK2, CENPI, CENPK, CENPM, CENPO, CENPU, CFL1, CGAS, CHEK1, CHST11, CIP2A, CKS1B, CNN3, COXFA4L3, CPA4, CSE1L,
DAPK1, DAXX, DDIAS, DEK, DHFRP1, DIAPH3, DNMT1, DSCC1, EED, EIF2B2, EIF3K, EPN1, ERCC6L, ERH, ESCO2, ESPL1, EZH2, FAABTP, FAM133A, FAM20C, FANCD2, FANCG, FANCI, FIRRM, FOSL1,
FOXM1, FTSJ3, GLIPR1, GLRX5, GMNN, GPATCH4, GPR158, GPS1, GPSM3, GSPT1, GSTCD, H2AX, H2AZ1, H2AZ2, H2BC11, HASPIN, HMGB1, HMGN2, HSPBP1, IGFBP3, IGFBP7, IL20RB, IL4R, INCENP, INHBA,
KCNH5, KCTD14, KDM6A, KIF22, KIRREL1, KNOP1, KNSTRN, KNTC1, KPNA2, LIG1, LMNB1, LRRCC1, LSM5, MAZ, MCM10, MCM8, ME3, MELK, MEPCE, MICB, MKI67, MTBP, MYBL1, NCAPD3, NCAPG2,
NDUFAF8, NEDD4L, NEMP1, NETO2, NOC3L, NPBWR1, NRM, NUCKS1, NUP107, NUP153, PAEP, PAGE5, PAGR1, PAK1IP1, PARPBP, PARVA, PCDH18, PCLAF, PDE2A, PDS5B, PGAM5, PGP, PKMYT1, PKP2, PLIN2,
PLK4, POLA2, POLD1, POLQ, POMP, PPM1G, PRKDC, PRR15, PSMA8, PSMB1, PSMB4, PTGES3, RACGAP1, RAD54B, RANBP1, RASA1, RASSF4, RBP1, RFC3, RFC5, RFWD3, RMI2, RNASEH2A, RNF26, RP11-142C4.4,
RP11-146B14.1, RP11-673C5.1, RP11-88I21.1, RPA3, RPL39L, RRM1, RRS1, SACK1D, SART3, SEMA5A, SERPINB6, SERPINH1, SLC25A10, SLC25A5, SLC37A1, SLF1, SMAD6, SMAGP, SMARCA2, SMC1A, SMC2, SMC4, SNRPE, SNRPF, SNRPG,
SOD3, SOX21, SP140, SPARC, SRCAP, ST3GAL1, STX2, SUV39H1, TAP2, TAPBPL, TCOF1, TEDC1, TEDC2, TGFBR1, THAP10, THOC6, TIGD7, TIMELESS, TK1, TMED7, TMEM139, TMEM14B, TMPO, TMPRSS13, TNFRSF12A,
TOMM6, TPRKB, TRIM24, TRIP13, TUBA1B, TUBA1C, TUBB, TUBB4B, TYMS, UBE2N, UHRF1, UNC13D, VRK1, VSNL1, WDR46, XPO6, XRCC3, ZFR2, ZNF114, ZNF22, ZNF318, ZNF695, ZNF850, ZNF883, ZWILCH
